Organism: Homo sapiens
Source: Enrichr library LINCS L1000 Chem Pert
Set type: genes differentially expressed after treatment with a drug or compound
Resource: https://clue.io/

Up-regulated or higher (89):
- ACTL7A (actin like 7A)
- AHNAK (AHNAK nucleoprotein)
- ALOX5 (arachidonate 5-lipoxygenase)
- ATP5F1D (ATP synthase F1 subunit delta)
- BMAL1 (basic helix-loop-helix ARNT like 1)
- BNIP3 (BCL2 interacting protein 3)
- CASKIN2 (CASK interacting protein 2)
- CD320 (CD320 molecule)
- CD3E (CD3 epsilon subunit of T-cell receptor complex)
- CDT1 (chromatin licensing and DNA replication factor 1)
- CEBPZ (CCAAT enhancer binding protein zeta)
- CLEC1B (C-type lectin domain family 1 member B)
- CLN3 (CLN3 lysosomal/endosomal transmembrane protein, battenin)
- COLGALT2 (collagen beta(1-O)galactosyltransferase 2)
- COPS7B (COP9 signalosome subunit 7B)
- COPS8 (COP9 signalosome subunit 8)
- CRBN (cereblon)
- CTRB2 (chymotrypsinogen B2)
- CTSS (cathepsin S)
- CTSZ (cathepsin Z)
- CUL9 (cullin 9)
- CYCS (cytochrome c, somatic)
- DNMT1 (DNA methyltransferase 1)
- DSP (desmoplakin)
- DTNA (dystrobrevin alpha)
- EID1 (EP300 interacting inhibitor of differentiation 1)
- ELK4 (ETS transcription factor ELK4)
- EPS8 (EGFR pathway substrate 8, signaling adaptor)
- ESR1 (estrogen receptor 1)
- ETS1 (ETS proto-oncogene 1, transcription factor)
- FBXO7 (F-box protein 7)
- GATA1 (GATA binding protein 1)
- GMFB (glia maturation factor beta)
- GPD2 (glycerol-3-phosphate dehydrogenase 2)
- HAVCR1 (hepatitis A virus cellular receptor 1)
- HERPUD1 (homocysteine inducible ER protein with ubiquitin like domain 1)
- HMOX1 (heme oxygenase 1)
- HOXA11 (homeobox A11)
- HTR2C (5-hydroxytryptamine receptor 2C)
- IDH3B (isocitrate dehydrogenase (NAD(+)) 3 non-catalytic subunit beta)
- IDS (iduronate 2-sulfatase)
- IGF2R (insulin like growth factor 2 receptor)
- IGHM (immunoglobulin heavy constant mu)
- IGHMBP2 (immunoglobulin mu DNA binding protein 2)
- IL16 (interleukin 16)
- IL27RA (interleukin 27 receptor subunit alpha)
- ITGB3 (integrin subunit beta 3)
- ITSN1 (intersectin 1)
- KCNMA1 (potassium calcium-activated channel subfamily M alpha 1)
- KDM6A (lysine demethylase 6A)
- KLHL20 (kelch like family member 20)
- LIMCH1 (LIM and calponin homology domains 1)
- LMO4 (LIM domain only 4)
- LONP2 (lon peptidase 2, peroxisomal)
- MEAK7 (MTOR associated protein MEAK7)
- MPP3 (MAGUK p55 scaffold protein 3)
- NOS2 (nitric oxide synthase 2)
- NOTCH2 (notch receptor 2)
- NPBWR2 (neuropeptides B and W receptor 2)
- NR0B2 (nuclear receptor subfamily 0 group B member 2)
- NR2F6 (nuclear receptor subfamily 2 group F member 6)
- NRXN2 (neurexin 2)
- NTRK2 (neurotrophic receptor tyrosine kinase 2)
- PDE4DIP (phosphodiesterase 4D interacting protein)
- PHC1 (polyhomeotic homolog 1)
- PMP22 (peripheral myelin protein 22)
- PMPCA (peptidase, mitochondrial processing subunit alpha)
- PNLIPRP2 (pancreatic lipase related protein 2 (gene/pseudogene))
- POLR2B (RNA polymerase II subunit B)
- POU5F1B (POU class 5 homeobox 1B)
- PPP1CA (protein phosphatase 1 catalytic subunit alpha)
- PRR14 (proline rich 14)
- QKI (QKI, KH domain containing RNA binding)
- RASGRP2 (RAS guanyl releasing protein 2)
- RELB (RELB proto-oncogene, NF-kB subunit)
- RPA2 (replication protein A2)
- SFN (stratifin)
- SFRP1 (secreted frizzled related protein 1)
- ST3GAL6 (ST3 beta-galactoside alpha-2,3-sialyltransferase 6)
- TBC1D1 (TBC1 domain family member 1)
- THAP9 (THAP domain containing 9)
- TJAP1 (tight junction associated protein 1)
- TLE4 (TLE family member 4, transcriptional corepressor)
- TM4SF1 (transmembrane 4 L six family member 1)
- TRAF5 (TNF receptor associated factor 5)
- TXNRD1 (thioredoxin reductase 1)
- USP15 (ubiquitin specific peptidase 15)
- WASHC3 (WASH complex subunit 3)
- ZNF329 (zinc finger protein 329)

Down-regulated or lower (58):
- ZSCAN12 (zinc finger and SCAN domain containing 12)
- ATXN7L1 (ataxin 7 like 1)
- ASB1 (ankyrin repeat and SOCS box containing 1)
- ZSCAN16 (zinc finger and SCAN domain containing 16)
- ILK (integrin linked kinase)
- MYL9 (myosin light chain 9)
- GPRASP3 (G protein-coupled receptor associated sorting protein family member 3)
- EID1 (EP300 interacting inhibitor of differentiation 1)
- CD6 (CD6 molecule)
- CACNB1 (calcium voltage-gated channel auxiliary subunit beta 1)
- ANKRD36BP2 (ankyrin repeat domain 36B pseudogene 2)
- XPNPEP2 (X-prolyl aminopeptidase 2)
- PYCR1 (pyrroline-5-carboxylate reductase 1)
- ZPBP (zona pellucida binding protein)
- ZYX (zyxin)
- AFF1 (ALF transcription elongation factor 1)
- GYG2 (glycogenin 2)
- CLEC4M (C-type lectin domain family 4 member M)
- CACNA1I (calcium voltage-gated channel subunit alpha1 I)
- ZNHIT6 (zinc finger HIT-type containing 6)
- ATG12 (autophagy related 12)
- RFX1 (regulatory factor X1)
- CPNE6 (copine 6)
- ZNF787 (zinc finger protein 787)
- ZZEF1 (zinc finger ZZ-type and EF-hand domain containing 1)
- BABAM2 (BRISC and BRCA1 A complex member 2)
- ZNHIT3 (zinc finger HIT-type containing 3)
- CAPRIN1 (cell cycle associated protein 1)
- STAT5B (signal transducer and activator of transcription 5B)
- ARFRP1 (ARF related protein 1)
- RPP38 (ribonuclease P/MRP subunit p38)
- SKP1 (S-phase kinase associated protein 1)
- HLA-DRA (major histocompatibility complex, class II, DR alpha)
- ZRSR2 (zinc finger CCCH-type, RNA binding motif and serine/arginine rich 2)
- EIF2B3 (eukaryotic translation initiation factor 2B subunit gamma)
- ETS2 (ETS proto-oncogene 2, transcription factor)
- PFKL (phosphofructokinase, liver type)
- ASAP3 (ArfGAP with SH3 domain, ankyrin repeat and PH domain 3)
- AKR1C1 (aldo-keto reductase family 1 member C1)
- PPP2R3C (protein phosphatase 2 regulatory subunit B''gamma)
- ZNF79 (zinc finger protein 79)
- BRCA1 (BRCA1 DNA repair associated)
- FBXL6 (F-box and leucine rich repeat protein 6)
- ZNHIT2 (zinc finger HIT-type containing 2)
- ATP9A (ATPase phospholipid transporting 9A)
- MRPS2 (mitochondrial ribosomal protein S2)
- DNAAF2 (dynein axonemal assembly factor 2)
- TFDP1 (transcription factor Dp-1)
- ARPP19 (cAMP regulated phosphoprotein 19)
- BCL7A (BAF chromatin remodeling complex subunit BCL7A)
- CAPNS1 (calpain small subunit 1)
- GCAT (glycine C-acetyltransferase)
- ASGR2 (asialoglycoprotein receptor 2)
- ZNF783 (zinc finger protein 783)
- ASS1 (argininosuccinate synthase 1)
- DAXX (death domain associated protein)
- ACKR4 (atypical chemokine receptor 4)
- AASDHPPT (aminoadipate-semialdehyde dehydrogenase-phosphopantetheinyl transferase)

Set: CPC006 SKMEL28 6H-gemcitabine-0.08
